Set: LJP009 PC3 24H-ON-01910-10
Species: Homo sapiens
Database: Enrichr library LINCS L1000 Chem Pert
Set type: genes differentially expressed after treatment with a drug or compound
Resource: https://clue.io/

Up-regulated or higher (40):
ABCC4, AHNAK, ALCAM, ALDH1A3, ANXA3, AURKA, BST2, CSRP1, CXCL1, CXCL2, CXCL3, EFEMP1, EPHB2, F3, GLIPR1, GMPR, H2BC8, HSPA8, IGFBP3, IGHM, ITGA6, KIF14, KIF20A, LYPD1, MICAL2,
NCAM1, NNMT, OXTR, P3H2, PDLIM5, PICALM, PIEZO1, PLAT, PLK1, RBP1, SCUBE2, TGFBI, THBS1, WT1, XIST

Down-regulated or lower (64):
COL3A1, SLC15A2, NREP, TSPAN1, CFI, NRN1, CDK1, ADIRF, TSPAN8, TF, S100A4, CD58, CPD, GOLT1B, TYMS, DTL, ALDH1A1, DUSP6, CCNE2, AGR2, SERPINA1, THY1, CD200, MCM6, ALDH3A2,
KDM5D, ANK3, HSPA6, SCNN1A, H4C3, MAPT, PERP, HBB, HPGD, AKR1B10, SCGB2A1, MCM3, COL1A2, COX7A1, TM4SF1, AKR1C1, CES1, AKR1C3, STEAP1, PEG10, SPINK1, PCNA, AKR1C2, AKR7A2, SEL1L3,
NID2, UBE2C, MCM2, ETV1, PCOLCE2, CSTA, BHLHE41, GNLY, CDKN2A, DPP4, HMGA2, TOP2A, PRPF4, SYT1
